Organism: Homo sapiens
Source: Harmonizome dataset Tahoe Therapeutics Tahoe 100M Perturbation Atlas
Set type: drug perturbation
Association: gene-drug perturbation associations by differential expression of gene following drug perturbation
Measurement: gene expression by RNA-seq

Increased expression (100):
AHNAK, DCBLD2, AKAP12, TRIO, COL5A1, ABCA1, SPTBN1, DST, COL5A2, MYH9, NAV1, PLEC, APP, CDH13, LDHA, FNDC3B, KLF7, EGFR, MYOF, PKM, SEPTIN9, PALM2AKAP2, AKT3, CANX, MACF1,
FBN1, SPTAN1, NFE2L1, GLIS3, LAMC1, RSAD2, UAP1, CRIM1, TPM3, LOXL2, KCNMA1, IQGAP1, DIP2C, THBS2, KCNQ5, PLOD2, PPFIBP1, RUNX1, ASPH, CTNNA1, ERRFI1, ATP13A3, ANXA2, AHNAK2, NHS,
AUTS2, DOCK5, DSPP, ITGA3, ABL2, STAT1, DYNC1H1, SLC39A11, WWTR1, FLNB, PICALM, COL3A1, MAP4K4, MBNL2, COL4A1, AGAP1, LOX, VEGFC, CAPN2, MB21D2, TAC4, TNIP1, USP9X, IGFBP3, COPA,
NEK7, NAV2, HNRNPA2B1, FLNA, AFF4, MPRIP, SBF2, HUWE1, LHFPL2, YWHAQ, FBXL7, HIVEP3, SAMD9, DKK3, SLFN5, NCOR2, ANKRD36, LPP, COL4A2, YWHAZ, TRIP12, ADAM9, GLS2, PTPN14, RAI14

Decreased expression (100):
TMSB10, VIM, SPARC, MT2A, GAPDH, PTMA, PLAT, SUCNR1, S100A10, CSTB, NDRG1, HLA-B, TPT1, B2M, DIRAS3, NUCKS1, RPL35A, FTL, MT1X, IFITM3, RPS24, RPL37A, MARCKS, SERPINE2, S100A4,
CALM1, RPLP2, RPS19, STC1, IFITM1, SERPINE1, RPL28, EIF1, PFN1, GNAS, RPS3, ACTG1, S100A11, HSP90AA1, LMNA, MYL12B, RPL9, RPS6, HSPB1, S100A6, ISG15, YWHAB, RPL36, RPLP1, SEC61G,
RPL12, HLA-C, IFI6, TUBB4B, HSP90B1, RPS8, PRRC2C, ABI3BP, PRSS23, CKAP4, ZFP36L1, MYL12A, RPL23, FN1, ID1, H3-3B, RPL34, MYADM, RPL32, CD81, PSMA7, KRT81, RPS21, IFI16, LY6E,
RPL26, POMP, RPS14, PLAUR, FAM162A, RPL31, TMEM158, NAP1L1, SERF2, RPS27A, POTEF, RPL35, RPS13, CBX3, COX4I1, ARPC1B, SLC25A37, RPL11, RPS15, RBM25, RPS16, PPDPF, ATP5F1E, HNRNPH1, RPS5

Gene list: 8-Hydroxyquinoline_A-172
8-Hydroxyquinoline perturbation in A-172 cell line (Tahoe Therapeutics)
